Spinal Cord Injury C0037929 rat GSE2599 sample 426
Rattus norvegicus, Enrichr library Disease Perturbations from GEO

Study: GSE2599
Set type: genes differentially expressed in disease samples or models against controls
Resource: http://www.ncbi.nlm.nih.gov/geo/

Up-regulated or higher (249):
Hspb1 Col1a1 Entpd2 Tln1 Ucp2 Esrra Mgst1 Lgals3 P4hb Itpkb RT1-DMb Myl12a Aqp4 Ccnd2 C1r Irf8 Hnrnpf Ctsk RT1-A Ech1 Rps9 Ifitm3 Tgfb1 Coro1b Ptp4a2
H3f3b RGD1562409 Fabp5 Mt2 Tnfrsf1a C4b RT1-CE15 Rap1b Itgb4 Cstb Rpl10 Gabarap Rt1-ec2 Myl3 Chrnb2 Vim Vat1 Rps17 Rab11fip3 Rpl29 Pttg1 Clu Mgp Pmp22 Scn7a
Cmtm6 Cd81 Oplah Eef1a1 Ctss Dab2 Anxa2 Apoe Aebp1 Lcat RT1-CE16 Rps14 Lipa Mpz S100a10 Timp1 Ldha Ninj1 Rps24l7 Rab13 Rpl18 Id3 Gns Rplp0 Col5a2
Slc6a20a Syt5 Mylk2 Mt1a Rpl23 LOC100361259 Rps29 Lgals1 Tspo Nbl1 Arsb Rpl10a Rpl17-ps1 Lgals3bp Sncg Timp2 Sparc Rpl5 Cd74 Cyp7b1 Rpl8 Anxa1 Rps5 Cd48 Rhoc
Psap Ctsl Tpm4 Rpl22 Rps4x Prx LOC100363434 Rpl23a-ps20 Cxcl14 Rpl11 Ctsc Bhlhe41 Bgn Aprt Loxl1 Srebf1 Ybx1 Txnip Cd38 Uts2r Rpl7a Mmp14 Slc16a1 P2rx4 Btg1
LOC100362543 Tmsb4x LOC499182 Cd53 Fabp7 Fth1 Rps25 Rps3a Scamp2 mt-Nd1 Cd9 Cdk4 Nrp1 Tns3 Fcgr2b Ctsd Rps7 Tmsb10 Dclk1 Serping1 Apobec1 Anxa5 Arpc1b Gpx3 Rplp2
Rps18 Rps3 Aif1 Actb Itm2b Nedd4 Slc4a4 Plin2 Grn Rps12 Rpl12l2 Sparcl1 Spp1 Arl11 Zfp106 Lum Rpsa Crip2 Rps6 A2m Fcgrt Cnn3 Col1a2 Rpl35 Eef2
Cd37 Dbi Cst3 Sdc4 Aldh2 Pcolce Ftl1 Plat Gnai2 Pdpn Rpl15 Ifngr1 S100a4 Fxyd2 Cp Gm2a Pfn1 Igfbp2 Cyba Ahnak Efemp1 Tf Nudt4 Gja1 Ptgds
Rps16 Cd63 C1s RT1-Cl Gfap Cyp3a23-3a1 LOC686563 Rps11 Sgk1 Gpx1 Rps26 Rack1 RT1-T24-4 Pttg1ip Actg1 Casp7 Prkcd Ctsb RT1-A2 Pdlim4 Arhgap23 RT1-Da Fn1 Eef1g RT1-CE12
Rbp1 B2m LOC687048 Lyz2 Col3a1 Fuca1 Capg Ptn Ctsh Rpl18a Psme1 Rpl39 Erp29 Rpl6 Apoc1 Rpl12 Zfp36l1 C1qb Rps8 Col8a1 Hmox1 Fcgr2al1 Rps2 Rpl13a

Down-regulated or lower (349):
Bcat1, Ndufb2, Plp1, Aldh1a1, Vmp1, Ldhb, Pygb, Mycbp2, Gad1, Atp5pd, Atp5po, Mdh1, Pygm, Camkk1, Dynll1, Ckb, Atp2a2, Pcp4l1, Use1, Nek7, Nrn1, Eif4h, Bnip3l, Psmc1, Mt3,
Tubb2b, Kcnc1, Tubb4b, Ndufc1, Mrfap1, Snf8, Sdha, Nedd8, Sqle, Ndrg3, Slc25a17, Klhdc3, Cbfa2t2, Kcna1, Gstm7, Fdps, Slc37a1, Ugt8, Auh, Atp5f1b, Camk2n2, Atp5f1c, Hmgcs1, Gsk3a, Cck,
Cox7b, Nell2, Chga, Atp1b1, Cox5a, Map1lc3a, Mapk6, Sod1, Ndufb3, Rnf130, Prkar1b, Psmc5, Uqcr11, Psmb6, Hsp90aa1, Mpc1, Ddt, Acly, Fdft1, Ppp3ca, Mbp, Cox4i1, Prnp, Slc6a1, Cox8a,
mt-Atp6, Hpca, Ndrg4, Park7, Atp5pf, Rab3a, Ndn, Eif4g2, Calm1, Basp1, Atp6v1b2, Ndufa3, Pgk1, Pgam1, Klk6, Atp5f1a, Aldoc, Cnp, Ncdn, Hbb-b1, Fasn, Ppp2cb, LOC100361879, Apod, Gstm5,
Slc25a1, Pcyt2, Timm17a, Syp, Fis1, Atp1a2, Pkm, Atp5mc1, Olfm1, Dctn1, Dnm1, Fkbp2, Pdha1, Mfsd6, Ndufb5, Slc12a5, Atp6v0c, Stmn1, Ndufab1, Eno2, Ifitm10, Nsfl1c, Bin1, Vsnl1, Mobp,
Iqsec1, Cpeb1, Slc32a1, Dynlrb1, Prkar1a, Calb2, Slc2a1, Pvalb, Prkaca, Mfn2, Bex3, Wsb2, Gnai1, Gjb1, Fez1, Cplx1, Got1, Scn1b, Septin4, Ndufb4, Rasgrf1, Pfkm, Hbbl1, Sst, Slc25a4,
Scg5, Pin1, Vamp1, Ndufc2, Atp6v1d, Ndufb8, Pomp, Cadps, Dlg4, Rabac1, Atp5pb, Mag, Nap1l4, Myrf, Synj1, Higd2a, Zranb2, Itih3, Lpar1, Stx1b, Dtd1, Cds1, Syn1, Snrpn, Ndufb10,
Atp9b, Aatk, Plcl1, Anapc5, Selenow, Map1lc3b, Atp6v1f, Rnf112, Reep2, Ppia, Atp1a3, Ina, Enpp2, Ndufa9, Hsph1, Prdx2, Pebp1, Gabarapl2, Spock2, Gucy1b1, Tuba1c, Tspan3, Elob, Fbxo2, Glul,
Eef1a2, Nptn, Sirt2, Chgb, Tagln3, Apbb1, Aldoa, Ccdc124, Thy1, mt-Co1, Slc25a3, mt-Nd5, Or6d13b, Gpx4, Cycs, Ttc3, Scd, Ppp2r1a, Idi1, HBA1, Prune2, Uqcrc2, Nefh, Tprg1l, Gstp1,
Cryab, Dync1i1, Rtn1, Cox6b1, Nrgn, Bsg, Pllp, Ndufs5, Psmd11, Nnat, Ctbp1, Snap25, Hsp90ab1, Tnk2, Tpi1, Ywhaz, Dock9, Cyc1, Ndufv2, Cox7a2, Sec62, Sv2a, Tuba1b, B3galt5, Vps29,
Tom1l2, Tuba4a, Mog, Nefl, Idh3g, Crp, Ywhah, Ptp4a1, Oaz1, Mapk8ip2, Ndufa5, Ppt1, Gapdh, Cyp51, H2ac1, Nrxn3, Pfdn2, Mal, Map1a, mt-Nd4, Nefm, Pea15, Scn1a, Chn1, Faim2,
Tecr, Acat2, Mgst3, Morf4l2, Nsg1, Gdi1, Pcp4, Atp6v1a, Matr3, Ndufs7, Capza2, Dnah2, Cltc, Enpp3, Acot7, Dync1h1, Ywhab, Klc1, Msmo1, Eloc, Capns1, Ywhag, mt-Nd2, Tomm6, Mif,
Uqcrfs1, Ndufb9, Stmn4, Mapt, Ndufb6, Schip1, Csnk2b, Cabp1, Cox5b, Resp18, Sncb, Calm2, Qdpr, Tuba1a, Mapk8ip1, Gatm, Ywhaq, Calm3, Stxbp1, Ndufs6, Cntnap1, Ppp2r2b, Scg3, Uchl1, Gamt,
Mdh2, Atp5f1d, Ndrg2, Tmeff1, Eif4a2, Hspa8, Atp5f1e, Pfkp, Ckmt1, Cyfip2, Insig1, Grina, Tle5, Coxfa4, Penk, Pcbp4, Ppp2ca, Cox6a1, mt-Co2, Pja2, Ndufa8, Gnas, Rab6a, Ap2m1
